bumetanide-5542
Homo sapiens, Harmonizome dataset CMAP Signatures of Differentially Expressed Genes for Small Molecules

Set type: small molecule perturbation
Association: gene-small molecule associations by differential expression of gene following small molecule perturbation
Measurement: gene expression by microarray

Increased expression (97):
AAGAB, ABHD17B, ADGRE2, AGAP2, AGT, ALOX15, ANGEL2, ATG13, BDNF, BMP5, BMP6, C11orf16, CALD1, CAPN10, CASP9, CCNP, CLDN17, COX6A2, CPED1, CYP17A1, DCN, EDRF1, ELOVL2, FASLG, FUT4,
GABRR2, GGA3, GNG3, GPC4, H1-4, HOXA4, HOXB6, HYI, IFI6, IFIT1, IFITM1, IFNA14, IL11, IL1B, IQCC, ISG15, KCND3, LINC03124, LRRC17, LY9, MACF1, MAPKAPK2, MED25, MTRF1L, MYO15A,
NAA11, NEURL1, NRIP3, OSMR, PDLIM5, PHC1, PLAAT2, POU4F2, PPFIBP2, PPP2R2B, PPP6R3, PRKCH, PSG9, PTGDS, PTPN18, QPCTL, RAC2, RARA, RBM5, RNF17, RPL7, SCRN3, SCUBE3, SEL1L, SGCD,
SIX1, SLC12A4, SLC25A23, SLCO1B1, SOS2, SPDEF, SPTBN1, SPTBN5, STAB2, SYDE1, TECPR2, TICAM1, TMEM63A, TNFRSF10B, TSSK2, TTLL3, UTP14A, VAC14, VIM, VIPR2, ZC3H7B, ZNF324

Decreased expression (98):
ABCC4 ACADSB ADGRG2 AP4M1 ARID3B ATP13A2 BAHD1 BCAS1 BCORL1 BTF3P12 C8ORF60 CAMKMT CCDC69 CCT6B CD83 CDK20 CEBPA CFAP44 CLCF1 CLEC4E CTAGE9 CTNNBIP1 DDX43 DUSP2 ECI2
EFNA3 ELSPBP1 EPPK1 ETNK2 EXO5 F2R FBXL15 FUZ GABRB2 GBP2 GLI3 GTF3C5 GTPBP2 HINFP HLA-DRB1 HOOK2 HS3ST3A1 IRF1 KLHL12 KRI1 LMO2 LOC730101 LYPD1 LZTR1 MAP3K2
MBNL3 MBTD1 MECR MNX1 MOGS NIPAL2 PADI1 PAOX PDE8B PIK3R5 POLR2J2 POM121 PPAN PPIP5K1 PPM1H PPT2 PREX2 PRKACG PRSS22 RAC3 RANGRF RNF122 ROM1 RPH3AL SCN1B
SERPINA3 SGK1 SLC12A9 SLC22A4 SLC35H1 SPACA9 SUPT3H TGFBR3 THBS3 TMEM45A TNKS2 TRAIP TRAPPC14 TTC4 VWA1 WDR62 WDR76 XYLT2 ZBED1 ZNF16 ZNF675 ZNF696 ZNF767P
